# ZNF835

Organism: Homo sapiens
Source: CM4AI KOLF21J CRISPRi Gene Perturbation Atlas, Harmonizome

Up-regulated genes (259):
SCNN1B, EIF4E3, ATP4A, WASHC4, THBS3, WFDC8, PMS1, GFRA3, GBX2, OR6F1, MAB21L3, PNMA6F, TMEM215, ZG16B, GAGE10, BAG3, BSX, DNAJC5G, GOLGA8N, PTPN20, GPR35, TFB1M, GFRAL, TEX52, DYNC2H1,
MR1, TOMM20L, THEM5, GCNT3, MUC13, RAB11FIP1, KIAA1755, SPINT3, ABCA4, NTN5, C20orf204, GPR75, MINDY4B, PDPN, TEX38, ADAM2, PECAM1, PCOLCE, MYPN, GBP2, BTBD16, EPB42, HUWE1, SPIN2B, MYH3,
CST1, UBXN10, ZNF492, ANKRD65, XG, GPR179, C1orf35, BCAP29, ZNF215, ENPP3, PLB1, LOC124906010, GALNTL5, C16orf95, NLRP1, SMIM35, SIX2, FAM43B, SPINK9, TMEM79, PUM1, SIX3, PGAP6, SSNA1, SLC26A8,
LGR6, AKAP3, TTC5, ETV2, PCDHA2, SH3BP2, SCRT2, PAQR9, SNAI2, PCDHGA12, GRXCR2, NHERF4, ABCA9, MC5R, GTSF1, TXLNB, SMIM38, OR1A1, NUDT14, IL31RA, CPLX1, CHAF1A, NHLRC4, UNC45B, SERPINA11,
ASIC3, NDC1, ALOX5AP, BEST3, CERS6, TMEM168, MFAP5, LCP2, COL15A1, GPR149, NPR3, SLC29A4, BFSP2, CHRFAM7A, LPO, RAB39A, GPR132, ITGAL, SELL, KCTD4, HTR3E, TSPAN1, C5AR2, RTL6, SORBS2,
SLC6A12, EFCAB3, RSPH10B2, NUTM2F, SIX1, GSDMA, DEPP1, DNAI7, SGMS2, IDUA, CNTNAP4, C22orf31, OTUD5, BRIX1, GAL3ST2, CCNO, LITAFD, DKKL1, CCDC190, RFPL2, GPSM2, COL6A6, WFDC10A, MAPK6, SOX17,
CD200R1, GPRC5D, DIPK1C, SPATA20, MMP20, GRAPL, PMFBP1, ANO9, TRADD, AMH, ICOS, TRPC7, SMIM24, NMB, LRRC15, RAD21, C17orf107, TMPPE, AVPR1B, LOXHD1, CNNM1, ISLR2, INSYN1, NMBR, LTF,
MCOLN3, TENT5D, OPTC, BHLHE40, PTGIR, TMEM179, CELF6, CFAP53, TPST1, SLX1A, LY6H, TMEM121, CALHM3, AHSA1, UCP1, CLDN16, LMX1A, PCDHB11, ARHGEF25, SERPINB3, MRGPRX3, RAD17, KYNU, CHRNG, CTXN1,
RAPSN, LRRC26, PIWIL1, MCCD1, NDRG1, HTR6, TRIM50, ICAM1, KCNA2, NRROS, TAFAZZIN, DLK2, ADGRE5, SLC7A4, CYP2C18, WFDC1, ACKR3, MT1M, IL33, TREML2, WNT3A, ST3GAL6, GRIA2, DDC, S100A14,
CARD9, CCDC97, PTP4A1, CPHXL, C9, AMER3, IGF1, MAP6, CSNK2A3, POPDC2, OR2A1, FAM53A, TAS2R41, ACER1, MCAT, CD164L2, CSMD1, CIMIP2B, IRX5, ASB17, DSPP, CMTM2, PTGER4, NOX1, ADGRE3,
POTEE, LY6G6C, IFITM10, PCDH15, ADCY4, VENTX, AIFM3, AKR1E2, SCT
